Benzoxiquine
Homo sapiens, Enrichr library LINCS L1000 Chem Pert Consensus Sigs

Set type: genes differentially expressed after treatment with a drug or compound
Resource: https://maayanlab.cloud/sigcom-lincs/#/Download

Up-regulated or higher (246):
ENO2, CAVIN1, SCG5, TRIM29, ENGASE, CHGB, AKR1B1, PSCA, POSTN, DPT, CSDE1, GATA6, ATP6V1D, FGL2, DDR2, DONSON, TOX3, PBX1, TSPAN4, GNAS, PSMB9, PDE8B, STC1, CXCL10, MUC13,
FAM50A, ARHGEF40, NELL2, EHBP1, KIFAP3, GREM1, SNTB2, CDH11, NFE2L3, TGFBR2, TESC, SYNGR3, PELO, PTGER4, HSPA6, ZNF652, KRT81, KDM5D, COL10A1, GALC, IKBKE, CAPN3, ZBTB16, TCN1, SERPINB5,
BCL2L2, CXCL13, PER3, USP13, PARP2, JAK1, CRISP3, TFF3, KCTD14, ITM2A, EPB41L4B, DDX3Y, COL7A1, CDC25B, SLC39A4, FLNA, PLN, MCCC1, NEFM, GALNT3, GBP2, S100A2, PALLD, MMP12, NEBL,
SFRP1, SPARC, NFASC, CLIC4, AOPEP, MATN3, PLS3, PRUNE2, MARCKS, CYP4B1, CEACAM1, CPE, ID1, INHBA, ESD, WDR7, PDE4DIP, CXCL12, AAMDC, TBCB, DUOX2, TNNC1, RASA4, CXADR, ACTA1,
AMOTL2, MSMB, TBX3, TCEAL2, COL16A1, TAGLN, MAGEA3, ATP8A1, PFKP, DPYSL2, LAP3, YAP1, ID4, ANK2, COL4A6, VDAC2, CADM1, NARS2, PCP4, GBP1, PSMB8, HES1, HDAC9, DLC1, POGK,
SYT11, RHOBTB1, ID3, ZNF266, RRS1, PLCB4, ACTA2, ANKRD27, CCN1, KRT14, LPAR6, ALDH3A2, CLIC3, PDZRN3, BNC2, MED15, RNF128, POLR2I, CCN2, KLHL21, EIF1AY, TIMP3, GASK1B, RARRES1, ATF3,
OLFML3, ZDHHC11, LY75, MAF, CDC42EP3, IGFBP5, CEACAM5, CTSC, TM4SF1, ARAP1, DPYSL3, REC8, HSPH1, RSF1, MYO7A, HIRA, ACSL5, CXCL11, PNMA1, PLXNC1, PPP1R13B, ZNF426, PHYH, PLCE1, CPQ,
VCL, GALNT12, C1GALT1, GPRASP1, DNAJC12, ACOT7, ZSWIM8, TFCP2, BRD7, AKR7A2, CLNS1A, ENPP1, CA9, MEIS2, CTSZ, BEX4, LGALS3BP, VTI1B, FBXL12, SAMD4A, PCSK1, CEACAM6, ADD3, TJP2, ZNF185,
SNAI2, ACAA2, IGFBP6, CD163, CALD1, MCOLN1, CAMK2N1, COQ8A, RBM34, KRT7, ALDH3A1, KLF5, CDKN2C, RBPJ, TAP1, CNN1, CSE1L, AKT3, TMPRSS4, PAK1, AUTS2, ACTG2, VEGFA, SEMA3C, TRIP10,
S100A6, PPA1, CXCL9, S100P, HAS2, PITX1, SCG2, RIN2, ANXA3, MFAP5, GABRE, NADSYN1, LAMB1, GCH1, MAP1B, PLEKHB1, TBC1D8B, TENT5A, HNRNPH3, TAX1BP3, SELENBP1

Down-regulated or lower (247):
GFRA1, MAMLD1, PRMT1, USP7, CLU, CGA, AZU1, LIMS1, ISG15, SH2B2, TFPI, LSM4, LEF1, TUBB6, CD9, CD52, C8B, ITGAV, TSPAN13, IFI6, TMEM259, GAL, NPC1, BCL11A, ATP2B1,
ABHD3, E2F2, CASP2, CNPY3, SCGB2A2, ITIH3, F9, ADCY9, MBL2, HOXD1, UBB, SNX10, TMEM123, SERHL2, TEX10, SPCS3, CDC20, CTH, C4BPA, DEFB4A, ASRGL1, COPS7A, APOC2, HSD17B2, COCH,
CYB5A, MT1G, MAPT, LBP, MCUB, SLC10A1, MT1M, GOLT1B, EIF2S3, SLC38A1, MOSPD1, DDX11, TFAP2A, SPEN, MAOB, CRABP2, BET1, INSIG1, PDZK1, ALDH8A1, FDFT1, ADA, KRAS, UGT2B28, ACAT2,
PYROXD1, HYOU1, TBC1D9, SGK1, FXYD2, CD69, IFITM3, HNRNPH1, ITGB1BP1, APCS, MSMO1, SH3BGRL, CHST15, HERC5, ETNPPL, AGXT, FAM234B, CPS1, GAD1, ABCG2, TOR1A, ERGIC2, STIMATE, YWHAE, EI24,
FZD6, PON2, MT1E, ITIH1, ELOVL5, DNAJB9, SLC6A1, HOMER2, HOXC10, NRIP3, AK5, HAL, SLC1A1, EIF5A, HMGB3, AQP9, EZR, RESF1, PXDN, AHNAK, PON1, ATN1, ABCB4, GANAB, VAMP8,
RGCC, EEF1D, MT1F, PRDX2, AR, SPON1, TFAP2C, MSX1, CYP2C18, TMSB15A, CYBA, NAV3, EPHX1, SERPINB9, SPINK2, SCGB2A1, FASN, DEF8, ARG1, CYP2E1, ERG, IFITM2, DNAJA3, CEPT1, INTS13,
APOB, GPM6A, SERINC5, GJA1, GC, RASGRP1, LEPR, HP, CFHR2, GLA, CDH2, IRX5, SERPINA6, FOXC1, ARHGAP29, SLC7A11, SINHCAF, HNRNPL, EVI2A, CA2, VPS72, SERPINA3, INHBE, CTSG, CD53,
SLC4A4, NPTX2, GPC4, IFI30, TREM2, KHDRBS3, NETO2, MYO5A, CAV1, C8G, HELLS, CRP, ELANE, AMBP, JUND, SCGB1D2, TOMM22, SLCO4A1, DHCR24, APOC3, DNMBP, TES, NUTF2, ORM1, SERPINC1,
RASSF2, C9, SPON2, INSR, KAZN, BSG, EGR3, DNTT, CASP7, TDO2, RAB13, SDS, APOA1, SIRT3, ETNK1, ADGRG6, PUF60, FAM3C, TXNL4B, CALR, SLC30A1, STRAP, ALDH1A2, UBE2H, MYO5C,
GPX1, TMEM45A, RAB8A, IFITM1, HSPA4L, HPX, ESR1, CLEC2B, VNN1, USP3, MKNK1, OTUB1, SC5D, BAALC, KMO, DEFB1, CNOT4, ARHGDIB, GRB14, TPD52, TPD52L1, NAT1
